Set: LJP006 HCC515 24H-GDC-0941-1.11
Species: Homo sapiens
Database: Enrichr library LINCS L1000 Chem Pert
Set type: genes differentially expressed after treatment with a drug or compound
Resource: https://clue.io/

Up-regulated or higher (93):
TXNIP, ANXA2, QPRT, SQSTM1, SELENOP, NPIPA1, SCGB1D2, ASCL1, RPS4Y1, ATP9A, SLC67A1, KLK10, CLN3, TFPI2, CASP10, DEFB1, RSRP1, SERPINF1, EIF4B, CRIP1, LXN, PERP, PYCARD, ADA2, DAB2,
GPX3, YBX3, SCNN1A, DDX17, RBM47, PPL, TPP1, ANXA4, GRN, CLDN10, MUC1, F13A1, ANKRD36B, CTSK, HMOX1, S100A8, PAN2, RAB13, LTBP3, NEU1, NUPR1, CCNG2, TSPAN4, SERINC3, VAT1,
NEAT1, S100A9, GOLGA8H, CHI3L1, JUP, CCL18, NPIPB3, DNM1, SRSF6, CTSA, H2AC6, DPP4, RALGDS, NNMT, PBX1, MXRA7, GAS6, LCN2, H2BC5, GLG1, ID4, HMGCS1, CFD, SPON2, CFB,
TCTA, FABP4, TFPI, TACSTD2, MVP, SCGB2A2, ARMCX1, PDZK1IP1, DHCR24, MS4A4A, AGTR1, LDLR, TSC22D3, FOXO4, KRT7, VTCN1, HSPA1A, SKAP2

Down-regulated or lower (50):
ALDH1A3, AMD1, APOBEC3B, CARD10, CCL2, CCNE2, CDC25A, CDC6, CENPU, CNN3, CTPS1, DTL, DUSP2, EREG, F3, FANCI, FEN1, FOSL1, FOXD1, GBP1, GINS2, GPER1, GPRC5A, HEPH, IGFBP3,
IL32, ISG15, KIF20A, LEF1, MCM10, ME2, MELK, MMP12, MYBL2, NETO2, NOLC1, NRG1, PFKFB3, RAD51, RFC3, RRM2, SERPINE2, SKP2, SLC43A3, TIAM1, TNC, TRIP13, TUBA4A, TYMS, USP6NL
